# CRCGN016_MCF10A.WT.HP_24H:F15

Organism: Homo sapiens
Source: Harmonizome dataset Carcinogenome Chemical Perturbation Carcinogenicity Signatures
Set type: small molecule perturbation
Association: gene-small molecule perturbation associations by differential expression of gene following small molecule perturbation
Measurement: gene expression by L1000 assay

thiram 11.11 um perturbation at 24 h in MCF10A.WT.HP (Carcinogenome)

Increased expression (18):
- DNAJB2 (DnaJ heat shock protein family (Hsp40) member B2)
- KLHL21 (kelch like family member 21)
- GNAI1 (G protein subunit alpha i1)
- CHEK1 (checkpoint kinase 1)
- GPER1 (G protein-coupled estrogen receptor 1)
- WDR7 (WD repeat domain 7)
- WFS1 (wolframin ER transmembrane glycoprotein)
- INPP4B (inositol polyphosphate-4-phosphatase type II B)
- MVP (major vault protein)
- PLSCR1 (phospholipid scramblase 1)
- CNPY3 (canopy FGF signaling regulator 3)
- ITFG1 (integrin alpha FG-GAP repeat containing 1)
- HAS2 (hyaluronan synthase 2)
- IL36G (interleukin 36 gamma)
- ANGPT1 (angiopoietin 1)
- LILRA4 (leukocyte immunoglobulin like receptor A4)
- SERPINE1 (serpin family E member 1)
- RPS6KA3 (ribosomal protein S6 kinase A3)

Decreased expression (25):
NPDC1, SORBS3, PARP2, PIK3C2B, BASP1, HEATR1, SLC5A6, CRK, OSGEP, IPO13, PCDHGA5, METTL17, SCYL3, INTS15, CHD8, NCAPD2, RBM23, STRN4, MCPH1, TOPORS, DEAF1, APMAP, CDKN1B, ZNF35, TTC9
